Perturbed factor: SOX2 (DataSet_01_350)
Species: Homo sapiens
Database: KnockTF
Method: differential expression after knockdown or knockout of a transcription factor or cofactor; direction is not given

Most changed genes, in the source's order (500):
DKK4, MIXL1, EOMES, FOXA2, SP5, SYT4, GAD1, MFAP4, BGN, FST, GSC, TBXT, KCNK12, NODAL, SPP1, DKK1, CDX1, ADM, TM4SF18, SOX21, CALCR, SOX18, FOXD1, GRPR, TMT1A,
CDH11, HHEX, APLNR, RHOU, FLRT3, LDB2, LRRN1, SLC39A8, RND3, GAL, PRDM14, GRM4, CYP26A1, CNMD, SLC7A14, GPR37, FOXC1, AASS, SOX17, CD48, FGF19, LOC401321, FGF17, LHX1, P3H2,
CAVIN3, COL5A2, CER1, TENM4, GADD45G, WNT3A, COL1A2, FOXO4, CNKSR3, IER3, SMAD7, CHST9, RBP1, SGK1, RHBDF1, ACTA2, ZNF681, KCNG1, F2RL1, PCDH18, VAMP8, APCDD1, IL1RAPL1, GAP43, ID2,
HEBP2, SERPINE2, CLDN11, NEFM, CA11, SERPINE1, DSE, ZNF91, SOX3, FGF8, ID1, CDA, LARP7, SOX2, HESX1, NPY, GRP, TMEM132B, KCNF1, PRICKLE1, PDGFRB, GSTO1, NMU, PPP2R2C, PARM1,
SLIT2, CYP1B1, PRODH, ERRFI1, WDFY1, NUDT15, LEFTY1, POLR3G, CNTNAP2, CA2, TBC1D2, FBN3, FZD7, EDN1, FAT3, NSG1, EFEMP1, ZC3HAV1, MID1, GDF3, CRABP2, FGFR3, DDIT4, CCN1, TMEM154,
HAS2, CXCL5, CCND1, STMN3, MSH2, PINK1, LAMC1, SPATS2L, SFRP2, JAKMIP2, VIM, MRGPRF, ERBB2, SFPQ, DACT3, RNASEH2B, CCDC102A, LRRFIP1, TBC1D9, ARHGEF6, CPE, WNT3, TRIB3, PHLDB2, ARID3B,
SLC2A1, FAM167A, CTDSPL, COLEC12, MAFB, CHST7, LOC100131138, PODXL, ID3, VSNL1, UPP1, TMCO1, RNF122, USP44, MGST2, BEX2, ANKRD46, NFKBIA, IVNS1ABP, TUBA3D, KLHL42, UQCRC2, COL22A1, TMEM47, LYSMD2,
SEMA3E, FAM89A, CRMP1, CEP295, SUMO1, HARS2, ZFP36L1, COL8A1, AFP, SOCS1, ACKR3, CD164, EXOSC6, VGF, COL1A1, CRABP1, PKDCC, DDIT4L, GULP1, SLC16A10, MAP3K1, CDH2, TCEAL9, IFITM1, LEFTY2,
PERP, BMP2, MED6, PTMA, ABCA1, WDR82, PDPN, TFF3, GLIPR2, LOC92659, ADAMTS19, LMNB1, SHROOM4, LRP10, NAV2, LRRN2, SPIB, CRK, MOB1A, COBLL1, ITSN1, MKLN1, MN1, PPP1R16B, MATN2,
SALL3, PRRT3, TMED5, FANCI, G3BP2, TTPAL, CXCL14, MYL12A, IFT74, HSD17B7, KCTD6, LRFN5, PCDH20, APAF1, NOP58, DYNLT2B, DUSP19, TMEM17, GLTP, DHCR24, ALPP, GPR176, PIPOX, ENC1, TMEM123,
CHST2, NOX4, FRAT2, MCL1, KIF1A, TLK1, MSX1, ZNF549, S1PR3, MCUB, HACD4, TSN, SFTA1P, RARRES2, EPHB1, ZNF394, RAP1GAP, NECTIN3, ETFRF1, HEY2, QPCT, RPS27L, THY1, CDC7, PXDN,
CYP51A1, GNA14, METTL21A, ITM2A, VPS36, INSM1, LMCD1, BCAS2, JPH1, UST, PAPPA, SDHD, ETS1, SLC2A14, RFPL2, DSTN, ABRAXAS1, LOC100128098, DNASE2, HDGFL3, CUEDC1, TFAP2C, MARF1, ASPM, PGM1,
KLHL2, POLR3GL, ISYNA1, SST, IQCK, XPNPEP3, FKBP14, MICU2, TMEM45A, GADD45B, SLC4A7, SET, TFPI2, SFXN1, COL13A1, TCEAL7, EID2B, DSG2, ENOSF1, NINJ1, WNT5A, MEG3, DTWD2, PHLDA2, AXIN2,
PCSK5, E2F1, SLC71A3P, SGSM2, ATP6V0E2, PYCR2, IGFBP6, SAP30L, PLD3, ZIC2, GGCX, TSPAN18, SH3PXD2A, NCK2, ZMAT3, SLC8A2, DACT1, ATAD1, SNF8, DNTTIP2, MFAP5, SMS, RDX, CXXC5, ITGB3BP,
SACM1L, LOC100128505, CORO2A, PPM1H, RAB38, MRS2, SETDB2, XRCC2, NMT1, PCED1B, TIMP4, SNX16, RAD23B, TCEA1, KRT10, ARHGAP22, CREBBP, KLHL22, CCNC, ZNF146, MMP9, PMS1, TCAF1, KLF2, PFKFB3,
ESCO2, GABBR2, NIPA1, MBD4, IFI27L2, USP16, IGSF21, FREM1, ICMT, ZNF837, HMGB1, KPNA3, CTSL, TMEM59L, TMED10, CRIP1, BNIP3L, FAM174B, DCLK1, DDX17, CDH1, PIP4K2A, FLNA, SNRPN, PIEZO1,
ATOSA, GLRX2, CLTC, PJA2, FNDC3A, NYNRIN, KCNK1, MCEE, LXN, IFT56, MIS12, RBSN, RAP2C, WASHC4, SEPHS2, FRZB, DKK3, SPATA2L, GNG3, CSRP2, FH, ELL2, GABRB3, GYG1, SEPHS1,
GSDME, LEPROT, SLC49A4, BAK1, SLC25A46, POFUT1, ZNF415, PNMA2, S100A9, COMMD8, CCNG1, PCDH10, DSCC1, GADD45GIP1, TTC3, TMEM131, NOCT, APBB1IP, LOC100129269, MIR503HG, TP53I3, AXL, SLC39A14, PLPP1, PTPRK,
YTHDC1, YRDC, CCDC90B, PPM1D, SEL1L3, VDAC1, TLE1, MCM10, MAPKAPK3, MAP2K2, FAM162A, BAZ1A, SLC7A5, HES1, CKB, TMEM106B, LIPA, ACP2, FAM107B, CHST4, YIPF3, CLDN6, DISP1, SSBP2, SEC22A,
LOC100128288, MOB4, ZDHHC14, CTBP2, TMEM63A, TRIM36, MT1G, DAPK1, CALB1, PABPC4L, PHKA2, CISD1, PABIR2, MTR, PNN, COL17A1, SERINC1, YBX2, KCNMB1, FGFBP3, PANK1, STOX2, PIGH, WDR75, CPD
